Perturbed factor: Tet2 (DataSet_11_159)
Species: Mus musculus
Database: KnockTF
Method: differential expression after knockdown or knockout of a transcription factor or cofactor; direction is not given

Most changed genes, in the source's order (500):
AI506816, Abhd1, Azgp1, Cyp27b1, Tmem87a, Sprr1a, Hpd, Slco4c1, Akr1c21, Gsdmc2, Sfrp2, Slc7a12, Calcb, Nphs2, Apoa4, Col5a2, Hp, Sprr2f, Sult1c2, Grp, Serpina3m, Slc22a7, Pvalb, Serpine1, Cyp2d9,
Ctxn3, Sox2ot, Ctla2a, Mttp, Sptssb, Egf, Slc22a19, Gbp8, Egr1, Uroc1, Ctla2b, Asns, Cckar, Ca9, Sbspon, Wfdc15b, Slc7a13, Cxcl3, Hspa1b, Slc16a14, Sema3g, Akap12, Cyp7b1, Slc5a8, 4833422C13Rik,
Serpina1f, Angptl7, Cidea, Ndrg4, Lgi2, Hacl1, Cdkn1c, Xdh, Ccl28, Slc16a7, Saa3, Rdh16, D630029K05Rik, C8a, Mep1b, Fgb, C1qtnf3, Acox2, Akr1c18, Hao2, Hlf, Dapk2, F2r, Pter, S100a8,
Ranbp3l, Slitrk6, Sult1e1, Tmem26, Agmo, Bcat1, Slc22a13, Cndp1, Pf4, Itih5, Pxdc1, S100a9, Cxcl12, Mccc1, Foxred2, Col27a1, Srgn, Fam107a, Fam163a, P2ry14, Sphk1, Wt1, Tmem52b, Slc10a2, Serpina1c,
Mcoln3, Vwce, Cmtm3, Apob, Gcm1, Gem, Muc1, Gprc5b, Aqp1, Slc22a26, Popdc3, Slc22a29, Slc4a1, Cpeb3, Isoc2b, Mcam, Filip1l, Ppic, Sostdc1, Hsd3b3, Igfbp2, Zfp949, Esm1, Zfp696, Aadat,
Pcolce2, Mlkl, Steap1, Fmo5, Apom, Vstm2a, Lpin1, Micall2, Gm128, Cyp2d12, Cldn10, Akr1d1, Atp4a, Procr, Pecr, Kcnj1, Sh3bp2, Ttpa, Serpine2, Thrsp, C3, Apobec2, Fitm1, Ccl6, Greb1,
Ca14, Gsta2, Fam217a, Slc26a6, Sucnr1, Apoc3, Akr1c14, Dio1, Plekho1, Thbd, Clstn2, Clec4d, Tvp23b, Serpinb6a, Cldn8, Tmem25, Ppbp, Pam, Pla2g5, Fos, Ttr, Slc23a1, Olfm4, Echdc3, Slc6a20b,
Cryab, Ifi202b, Ttc36, Tmem252, Tcea3, Dnase2a, Scd1, Aadac, Smpx, Ppp1r36dn, Gatm, Slc39a8, Mcoln2, Retsat, Acss2, Tagln, Slc22a8, Slc2a5, Lypd2, Aspg, Cidec, Lrg1, Foxa1, Hmgcs2, Egfl6,
Smlr1, Slc6a13, Slc5a6, Rnf183, Afg2b, Defb29, Oasl2, Rec8, S100a6, Acad9, Amy1, Arg2, Bhmt2, Ap1s1, Acsm5, Cdc50b, Arf2, Podxl, Il34, Slc2a13, Cck, Tm4sf1, Smtn, Hmox1, Tmem205,
Spred3, Maob, Fancd2os, Aldh1a3, Sectm1b, Cox8b, Serpina3n, Ucp1, Gpt, Uchl1, Hsd17b2, Tmt1a2, Thnsl2, Cxcl2, Tmem207, Pbld2, Hgfac, Alox5ap, Ada, Vgll3, Upk3a, Grem2, G6pc1, Napsa, Mapk13,
Ddn, Afap1l1, Cth, Slc22a22, F13a1, Rnf180, Clcf1, Adtrp, Proser2, Kcnk2, Hsbp1l1, Xaf1, Zmat1, Itga8, Vim, Cyp3a13, Hspa1a, Slc43a3, Fpr2, Shisa4, Itih4, Msn, Stfa2l1, Fabp4, Rasl12,
Reep6, 2010204K13Rik, Atp12a, Slc13a2, Jazf1, Spaca7, Zmynd10, Aqp4, Ugt8a, Khk, Sectm1a, Vcam1, Igfbp3, Map4k4, Acot3, Efhd2, Sox9, Apoa1, Pm20d1, Dmrt2, Tuba1a, Mme, Aqp6, Gimap4, Tmod4,
Slc35a3, Sparc, Cubn, Slc16a9, Nlrp6, Ramp3, Prickle2, Ifi27l2a, C8g, Shisa3, Fads6, Rnase4, Smox, Lgals3bp, Nos3, Guca2a, Adm, Gdf15, Cmbl, Hnmt, Sh3tc2, Serpina1b, Fut9, Osbpl5, Pecam1,
Tstd1, Agt, Flna, Susd1, Keg1, Gda, Cbr2, Cldn4, Ndrg2, Gpm6a, Slc5a1, Kdr, Eaf2, Mlph, Slc46a3, Cyp2f2, Actg2, Krt15, Pcbp4, Cfap96, Ifrd2, Timp1, Cuedc1, Lhx2, Pbld1,
Upk3b, Igfbp1, Sparcl1, Krt18, Gstm2, Ca13, Proca1, Rassf6, Rhox4b, Cyyr1, Neat1, Gm13238, Tmsb10, Ppp1r1a, 4930550C14Rik, Il1r2, Hecw2, Col4a2, Calml3, Ugt2b34, Pcsk9, Efhd1, Tspan6, Slfn4, Vat1,
Ak4, Upb1, Iyd, Dbp, Slc5a10, Tnfsf10, Dhrs3, Rhoj, Trim47, Stil, Rhox6, Fgl2, Mpv17l, Khsrp, Ugt3a1, Atf5, Il6, Smim5, Igf2bp2, Crispld2, 9030619P08Rik, Bco2, Mboat2, Map7d1, Slc22a27,
Adam8, Fgd5, Wnt5b, Grem1, Ptprn2, Mgam, Ftcd, Aldoc, Ptpro, Slc22a21, Sema4g, Pah, Ms4a4d, B3gat2, Olfm3, Sfrp1, Marcksl1, Kng1, Fhl2, C920006O11Rik, Bhmt, Psca, Cyp2b10, Shmt1, Kidins220,
Serinc3, Gpihbp1, Scn4b, Pxdn, Ablim3, Havcr1, Lamb3, Klc1, Rtkn, Dse, Ccnb1ip1, Cldn5, Slc23a3, Angptl3, 2610528J11Rik, Chrnb1, Slc37a4, Dnajc12, Tubb5, Setd3, Hgd, Mfge8, Gata3, Ang, Comt,
Rhou, Aqp8, Cyp51, Foxd1, Txndc16, Vgf, Adhfe1, Ly6f, Tial1, Scoc, Slc22a6, Fst, Clec1b, Cmtm7, Map3k6, Slco4a1, Asb11, Ptpn23, Klf4, Prdx2, Cyp2j11, Mbl1, Actr3b, Iigp1, Csad,
Kmo, Clca1, Mmp2, Tnfrsf12a, Snx10, Arhgap11a, Akr1b7, Calb1, Mid1ip1, Fxyd5, Dmgdh, Tek, Comp, Guca2b, Lrrc66, Oasl1, Anpep, Klf7, Ces2e, Sh3bgrl3, Gm11992, Sirt3, Rasl11a, Lrrc20, Znf41-ps
